Organism: Rattus norvegicus
Source: Enrichr library DrugMatrix
Set type: genes differentially expressed in rat or human cells and tissues after a compound
Resource: https://ntp.niehs.nih.gov/drugmatrix/

Up-regulated or higher (268):
Abcc1 Abi1 Abra Acsl1 Adamts1 Add3 Adipor2 Adora3 Ahdc1 Ak3 Anp32a Aoc3 Aqp7 Arhgef12 Atf3 Atp2b1 Atp5mc2 Atp6v1f Baat Bach1 Bag3 Banf1 Bfar Bmpr1a Bmpr2
Camk2g Capn15 Casq2 Cavin1 Ccdc86 Ccnd2 Ccnt2 Cd36 Cd47 Cd63 Cdc42 Cdh13 Cdk19 Cebpd Chd7 Chst10 Ciapin1 Cidea Cipc Cisd2 Cldnd1 Clic2 Copz1 Coq7 Cox17
Cpd Cpne3 Creg1 Csde1 Ctsl Cul5 Cxxc5 Cyp2e1 Dapk1 Dcn Ddc Ddx24 Ddx6 Desi2 Dnajb9 Dusp2 Ednrb Eef1b2 Egln1 Ehd4 Eif3a Eif4ebp1 Ephx2 Eps8 Erlec1
Etfb Faap24 Fitm2 Fkbp5 Foxa3 Fth1 Fyttd1 Galnt2 Gapvd1 Gda Ghdc Glod5 Glul Gnao1 Gpatch8 Gpc1 Gpcpd1 Gpihbp1 Gpr21 Grsf1 Gstp1 Hacd2 Hadhb Hccs Hddc2
Hectd1 Herpud1 Hip1 Hipk2 Hmga2 Hrg Hspa5 Il6st Inhbe Ints13 Irf2bpl Isg20l1 Itgb1bp2 Itm2c Itprid2 Ivns1abp Jade1 Kcna2 Kcnk3 Klf6 Klf9 Kmt5a Lamp2 Ldb3 Lman1
Lmod2 Magt1 Map3k12 Med1 Mef2a Mgat3 Mgp Mmp2 Mrpl18 Mrpl43 Mrpl45 Mrpl54 Mrps5 Msi2 Msl2 Mtarc2 Mtdh Mtmr9 Mxd4 Mylk3 Myo9b Mypn Ndufb11 Ndufb7 Nedd8
Nf1 Nfib Nlgn2 Nptxr Nsa2 Nudt7 Oxr1 Paics Palm2akap2 Papola Park7 Pcmtd2 Pdk4 Pdlim3 Pdlim5 Pdpk1 Pecr Penk Pfdn2 Phf21a Plpp3 Pnpla2 Popdc2 Ppargc1a Ppp3ca
Ppp4r3a Prdx2 Prkaa2 Psma4 Psma6 Psmc2 Psmd2 Psmd4 Psmd6 Ptp4a3 Pts Pum1 Pxmp4 Qki Rab12 Rab8b Rabl6 Rai14 Rangrf Rasa1 Rbm25l1 Rgs5 Rhoa Rnf166 Rock2
Rpl10a Rpl39 Rpl6 Rpp14 Rps8 Rtn4 Sars1 Scn4a Scn7a Secisbp2l Selenoi Serpini2 Sert1 Sertad1 Sertad2 Sesn1 Slc25a20 Slc25a4 Slc4a1ap Slc4a4 Sln Smad5 Sorbs1 Spop Srrm2
Stat3 Stmp1 Stt3b Stx4 Stx7 Sult1a1 Dst Tacr1 Tceal9 Tcf4 Timp2 Tle5 Tmed10 Tmed7 Tmed9 Tnf Tnrc6a Tob2 Tor1aip1 Trappc5 Tsc22d4 Tsn Ttn Txlnb Txnip
Ube2b Ube2g1 Ube2j2 Uqcc2 Urod Use1 Usp2 Utp3 Vezf1 Vps51 Wbp1l Wdr37 Wdr45 Ybx1 Ybx3 Yme1l1 Zbtb7a Zdhhc20

Down-regulated or lower (332):
Acaa2, Acadl, Acadm, Acads, Acta1, Acta2, Actn2, Agl, Akr1a1, Akr1b1, Akt1, Akt2, Alas1, Alas2, Anxa5, Arap1, Arf4, Arf5, Arhgap21, Arid2, Atp1b1, Atp5f1a, Atp5f1c, Atp5f1d, Atp5mc1,
Atp5pb, Atp5po, Babam2, Bckdk, Bmal1, Bri3, Bsg, Btbd1, Btg2, Bzw2, C18h18orf32, C20h6orf136, Calm2, Calm3, Cav1, Cavin2, Cavin3, Ccdc43, Ccn2, Ccng1, Ccni, Cd1d1, Cd74, Cdc5l, Cdv3l1,
Cfl1, Clu, Coa5, Col4a1, Col4a5, Col5a3, Col6a1, Col6a3, Copa, Copb2, Coq10a, Cox14, Cox5a, Cox7a2l, Cox7b, Cox8b, Cpt1b, Cpt2, Crat, Cryab, Cs, Csrp3, Cstb, Ctbp1, Cycs,
Dctn5, Ddx50, Degs1, Dennd2b, Dennd5a, Dhrs11, Dlat, Dnaja2, Dnpep, Doc2g, Dpp7, Dsp, Dusp3, Eef2, Ehd2, Eif4a1, Eif5, Eln, Fabp4, Fam120a, Fam162a, Fblim1, Fbxw11, Fermt2, Fhl1,
Fhl2, Flna, Fos, Fundc1, G0s2, G3bp2, Gask1b, Gdi2, Gja1, Gnb1, Gspt1, Guk1, Gypc, Habp4, Hadh, Hcfc1r1, Hhatl, Hipk1, Hk1, Hnrnpk, Hopx, Hprt1, Hrc, Hspa8, Hspb6,
Hspb8, Hspe1, Htra1, Id3, Igfbp5, Il2rg, Immt, Inpp5a, Itga7, Jup, Kgd4, Kiaa1191, Pnp, Lamb1, Lamp1, Lamtor1, Larp4b, Ldha, Ldhal1, Ldhb, Lgals1, Lhfpl6, Lmcd1, LOC100910973, LOC120102456,
LOC685548, LOC690109, Loxl1, Lrrc4b, Lsm5, Ltbp4, Macrod1, Man1c1, Marchf6, Marcksl1, Mavs, Mdh2, Micos10, Mims1, Mlip, Mmp15, Mpc1, Mrfap1, Mrpl17, Mrpl28, Mrps12, Mrps14, Mrps16, Mrps23, Mrps30,
Mrps35, Mrps7, Mrps9, Mtus1, Myadm, Mybpc3, Myh9, Myl3, Nap1l4, Ndfip1, Ndufa5, Ndufb10, Ndufb5, Ndufb8, Ndufs2, Ndufs7, Ndufv2, Nek9, Nexn, Ngdn, Nid2, Nisch, Nme2, Nnt, Nrep,
Nudt3, Osbpl9, Oxa1l, Pacc1, Pacsin2, Pcbp1, Pcsk6, Pde4dip, Pdk1, Pdlim4, Pdp1, Pgam1, Pgk1, Phb2, Phldb1, Pkdcc, Pla2g5, Plcg1, Plec, Plk2, Plpp7, Plxnd1, Pole4, Postn, Ppa1,
Ppif, Ppp1cb, Ppp1r3c, Prdx1, Prkar1a, Prph, Psmb7, Ptgfrn, Ptpn11, Pxdn, Rab11a, Rack1, Raly, Ran, Rbm39, Rere, Retsat, RGD1561117, Rhot1, Rnf10, Rnpep, Rpl10, Rpl23, Rpl29, Rps11,
Rps15, Rps19, Rps3a, Rps6, Rpsa, Rrad, RT1-Da, Rtl8a, Rtn2, Sccpdh, Scoc, Scp2, Sdcbp, Sdhb, Selenof, Selenop, Septin2, Serbp1, Serf2, Sh3bgr, Shank3, Sirt5, Slain2, Slc12a7, Slc25a3,
Slc2a4, Slc38a2, Slc4a3, Smap2, Smim3, Smim7, Smpd1, Snrpb, Snw1, Snx3, Sox18, Spag9, Sparc, Sparcl1, Spink8, Sptbn1, Srsf11, Stmn1, Strip1, Strn4, Sub1, Suclg1, Sugp2, Tagln2, Tfrc,
Tgm2, Tigar, Timm10, Timm23, Tln1, Tmcc2, Tmem14c, Tmem38a, Tmem50b, Tmem65, Tnfsf12, Tnni3k, Tpd52l1, Tpm1, Tpm4, Tpt1, Trak2, Trim72, Tsc22d1, Tspan12, Tuba1b, Ucp2, Vdac2, Vdac3, Vegfa,
Vegfb, Vim, Wdr1, Wdr13, Wsb2, Ywhah, Zfp36l1

Gene list: Ethosuximide-1200 mg/kg in Water-Rat-Heart-5d
